Organism: Mus musculus
Source: KnockTF
Method: differential expression after knockdown or knockout of a transcription factor or cofactor; direction is not given

Most changed genes, in the source's order (200):
Bcl11b Ngp Mt3 Cd7 Cpa3 Hdc Krt80 Fos Treml1 Chdh Tjp1 Klrc3 Fcgr3 Gimap4 Camp Ptprm Shisa2 S100a9 Esr1 Ddx4 Mrap Defb15 Cxcr2 Nkx2-9 4932441J04Rik
Slc45a3 Aoc3 Pcdh7 Il1r1 Sox2 Slc24a3 Oas1e Lrp1b Ager Nkx6-2 4933431E20Rik Dennd1b Kcnc1 Hmga2 Epha1 Bok Myo7b Gna14 Kif21a Gp5 Lep Utf1 Hsf4 Gpc3 Pdcd1
Ngf Il31ra Gimap3 Chst1 Gzmb Runx3 Cd79a Slc5a4b Dlx2 Oc90 Cd177 Gcsam Cidea Ltf Ccr9 Htr3b Cyb561 Lcn2 Foxb2 Cyp2b19 Syn3 Pmfbp1 Lck Cd6 Avil
Egr3 Pde2a Fhdc1 Ctsw Csf2 Cnr2 Gprc5d Spock3 Ntn4 Rbp7 Nbl1 Rhcg Tulp3 Itih3 Cnn1 Cimap1a Il18r1 Sox11 Tmem119 Mmp7 Mt1 Msh4 Pla2g7 Krt82 Zbtb7c
Fgf18 Nfil3 Hspb3 F12 F13a1 Il4 Gpnmb Acta1 Avpr1b Gja1 S100a8 E330034G19Rik Enpep She Wfdc18 Ninj2 Atxn1 Snx22 Ncf1 Dsc2 Zmynd10 Ppbp Cryba1 Plcg1 Pou2af1
Enah Prss23 Sox14 Csf3 4933421I07Rik Lmo1 Tbxa2r Igf2r Ecm1 Smr3a Col12a1 Mcoln3 Fxyd1 Siglece Hsd17b2 Shd Prss37 Col4a2 Ptprf Hoxc5 Rspo2 Spats2 Il18rap Crabp2 Slit1
Rhoj Cyp2g1 Fv1 Cntn2 Ptn Vgll1 Fhod3 Mrc2 Defb3 Or8b12i Apcdd1 Arhgef25 Zfp57 Tmem163 Mllt3 Gzmf Sds Efcc1 Cldn5 Jam3 Hoxb13 Ces2a Lpo Pstpip2 Usp42
Ear3 Klk10 Snai2 Moxd2 Bcat1 Kazn Gzma Cxcl9 Podxl Scn5a Bhlhe40 Fut2 Myl9 Chrm4 Dach1 Stx3 Oas3 Rax Cd274 Rasd2 Myl7 Atoh8 Csf2rb Cacng8 Insm1

Perturbed factor: Runx1 (DataSet_11_115)
